Organism: Homo sapiens
Source: Harmonizome dataset LINCS L1000 CMAP Signatures of Differentially Expressed Genes for Small Molecules
Set type: small molecule perturbation
Association: gene-small molecule associations by differential expression of gene following small molecule perturbation
Measurement: gene expression by L1000 assay

Increased expression (73):
- FLRT3 (fibronectin leucine rich transmembrane protein 3)
- HLA-DQA1 (major histocompatibility complex, class II, DQ alpha 1)
- PDLIM1 (PDZ and LIM domain 1)
- CX3CR1 (C-X3-C motif chemokine receptor 1)
- HMGCS1 (3-hydroxy-3-methylglutaryl-CoA synthase 1)
- NUPR1 (nuclear protein 1, transcriptional regulator)
- ALOX15B (arachidonate 15-lipoxygenase type B)
- OSBPL1A (oxysterol binding protein like 1A)
- NEFH (neurofilament heavy chain)
- KRT14 (keratin 14)
- CETN2 (centrin 2)
- CEP15 (centrosomal protein 15)
- DACH1 (dachshund family transcription factor 1)
- BASP1 (brain abundant membrane attached signal protein 1)
- PAPSS2 (3'-phosphoadenosine 5'-phosphosulfate synthase 2)
- CTH (cystathionine gamma-lyase)
- DPYD (dihydropyrimidine dehydrogenase)
- SCPEP1 (serine carboxypeptidase 1)
- EFS (embryonal Fyn-associated substrate)
- SQLE (squalene epoxidase)
- KRT17 (keratin 17)
- SCD (stearoyl-CoA desaturase)
- PROM1 (prominin 1)
- CTSS (cathepsin S)
- MEF2C (myocyte enhancer factor 2C)
- MSMO1 (methylsterol monooxygenase 1)
- RTN2 (reticulon 2)
- NUAK1 (NUAK family kinase 1)
- SNX11 (sorting nexin 11)
- PLAGL1 (PLAG1 like zinc finger 1)
- ATP6V1D (ATPase H+ transporting V1 subunit D)
- ALDH2 (aldehyde dehydrogenase 2 family member)
- TUBA4A (tubulin alpha 4a)
- ITM2A (integral membrane protein 2A)
- MTSS1 (MTSS I-BAR domain containing 1)
- MYCN (MYCN proto-oncogene, bHLH transcription factor)
- AHNAK2 (AHNAK nucleoprotein 2)
- PCK2 (phosphoenolpyruvate carboxykinase 2, mitochondrial)
- PCP4 (Purkinje cell protein 4)
- LSP1 (lymphocyte specific protein 1)
- MLLT11 (MLLT11 transcription factor 7 cofactor)
- PLTP (phospholipid transfer protein)
- SPAG16 (sperm associated antigen 16)
- LMO4 (LIM domain only 4)
- GBP1 (guanylate binding protein 1)
- MAP7 (microtubule associated protein 7)
- VSIG4 (V-set and immunoglobulin domain containing 4)
- CYP51A1 (cytochrome P450 family 51 subfamily A member 1)
- GJA1 (gap junction protein alpha 1)
- CCND2 (cyclin D2)
- KLHL21 (kelch like family member 21)
- RNF167 (ring finger protein 167)
- ASS1 (argininosuccinate synthase 1)
- NEFM (neurofilament medium chain)
- KCTD12 (potassium channel tetramerization domain containing 12)
- INSIG1 (insulin induced gene 1)
- PTGIS (prostaglandin I2 synthase)
- ASNS (asparagine synthetase (glutamine-hydrolyzing))
- GALNT11 (polypeptide N-acetylgalactosaminyltransferase 11)
- KLK5 (kallikrein related peptidase 5)
- AQP1 (aquaporin 1 (Colton blood group))
- NIBAN1 (niban apoptosis regulator 1)
- ARMCX2 (armadillo repeat containing X-linked 2)
- REEP1 (receptor accessory protein 1)
- ATF4 (activating transcription factor 4)
- CDC42EP3 (CDC42 effector protein 3)
- CLIC4 (CLIC family member 4)
- IGF2BP3 (insulin like growth factor 2 mRNA binding protein 3)
- CHI3L1 (chitinase 3 like 1)
- DHCR24 (24-dehydrocholesterol reductase)
- SLC7A7 (solute carrier family 7 member 7)
- ORC1 (origin recognition complex subunit 1)
- SC5D (sterol-C5-desaturase)

Decreased expression (46):
IGLV2-23, TRAF4, UXS1, TGFBI, DUSP6, SOX4, MAFF, IGKC, REG1A, EGR3, TCN1, LGR5, AHSG, LTF, ALDH1A3, VGLL4, LEF1, CCL20, 1060P11.3, POSTN, REG3A, AMDHD2, MYC, IGLV1-40, RPIA,
CDK6, CXCL8, GALNT2, PHLDA2, SLC19A1, IER3, LAPTM4B, FOSL1, CSTA, FUCA1, CCL2, LYZ, TMPRSS2, MAL, FKBP11, TCL1A, ALDH7A1, ELK3, TRBC1, SLC39A6, PHLDA1

Gene set: BRD-K85606544_HKI-272_HEC108_6.0_h_10.0_um
